Set: BRD-K88573743_A443654_HME1_3_h_0.04_um
Species: Homo sapiens
Database: Harmonizome dataset LINCS L1000 CMAP Signatures of Differentially Expressed Genes for Small Molecules
Set type: small molecule perturbation
Association: gene-small molecule associations by differential expression of gene following small molecule perturbation
Measurement: gene expression by L1000 assay

Increased expression (59):
- TNNT1 (troponin T1, slow skeletal type)
- 1060P11.3
- ABAT (4-aminobutyrate aminotransferase)
- ALOX5 (arachidonate 5-lipoxygenase)
- TFF3 (trefoil factor 3)
- CHRDL1 (chordin like 1)
- TSPAN6 (tetraspanin 6)
- PIK3R1 (phosphoinositide-3-kinase regulatory subunit 1)
- ALB (albumin)
- C3 (complement C3)
- ANKRD10 (ankyrin repeat domain 10)
- TPP1 (tripeptidyl peptidase 1)
- TSC22D3 (TSC22 domain family member 3)
- TIMP3 (TIMP metallopeptidase inhibitor 3)
- ADH1B (alcohol dehydrogenase 1B (class I), beta polypeptide)
- PTPRC (protein tyrosine phosphatase receptor type C)
- SEMA5A (semaphorin 5A)
- LCK (LCK proto-oncogene, Src family tyrosine kinase)
- MT1F (metallothionein 1F)
- GPNMB (glycoprotein nmb)
- ARG2 (arginase 2)
- PTN (pleiotrophin)
- IGHM (immunoglobulin heavy constant mu)
- CPE (carboxypeptidase E)
- SULT1A1 (sulfotransferase family 1A member 1)
- CYP4B1 (cytochrome P450 family 4 subfamily B member 1)
- CEACAM1 (CEA cell adhesion molecule 1)
- CDKN1B (cyclin dependent kinase inhibitor 1B)
- PRKCB (protein kinase C beta)
- TCN1 (transcobalamin 1)
- SNX10 (sorting nexin 10)
- CMC4 (C-X9-C motif containing 4)
- MXRA5 (matrix remodeling associated 5)
- CP (ceruloplasmin)
- PDGFC (platelet derived growth factor C)
- RBP1 (retinol binding protein 1)
- SERPINB5 (serpin family B member 5)
- CD52 (CD52 molecule)
- SCGB2A2 (secretoglobin family 2A member 2)
- STC2 (stanniocalcin 2)
- SYBU (syntabulin)
- IRS2 (insulin receptor substrate 2)
- KRT15 (keratin 15)
- OXTR (oxytocin receptor)
- FCGBP (Fc gamma binding protein)
- VAV3 (vav guanine nucleotide exchange factor 3)
- HP (haptoglobin)
- SPDEF (SAM pointed domain containing ETS transcription factor)
- CFD (complement factor D)
- GPX2 (glutathione peroxidase 2)
- SORD (sorbitol dehydrogenase)
- ATP6V0E2 (ATPase H+ transporting V0 subunit e2)
- VTCN1 (V-set domain containing T cell activation inhibitor 1)
- GATA2 (GATA binding protein 2)
- CDH1 (cadherin 1)
- AZGP1 (alpha-2-glycoprotein 1, zinc-binding)
- SERPING1 (serpin family G member 1)
- OLFM4 (olfactomedin 4)
- ESR1 (estrogen receptor 1)

Decreased expression (48):
- MARCKS (myristoylated alanine rich protein kinase C substrate)
- PTGS2 (prostaglandin-endoperoxide synthase 2)
- CD36 (CD36 molecule (CD36 blood group))
- GREB1 (growth regulating estrogen receptor binding 1)
- KLF4 (KLF transcription factor 4)
- AGTR1 (angiotensin II receptor type 1)
- TBP (TATA-box binding protein)
- UGDH (UDP-glucose 6-dehydrogenase)
- IGF2BP3 (insulin like growth factor 2 mRNA binding protein 3)
- AK1 (adenylate kinase 1)
- MAP7 (microtubule associated protein 7)
- PPP2R3C (protein phosphatase 2 regulatory subunit B''gamma)
- ISG20 (interferon stimulated exonuclease gene 20)
- AXIN1 (axin 1)
- PSMD11 (proteasome 26S subunit, non-ATPase 11)
- SNAP25 (synaptosome associated protein 25)
- LAMC2 (laminin subunit gamma 2)
- ICAM1 (intercellular adhesion molecule 1)
- TACSTD2 (tumor associated calcium signal transducer 2)
- MAT2A (methionine adenosyltransferase 2A)
- CXCL2 (C-X-C motif chemokine ligand 2)
- RRS1 (regulator of ribosome synthesis 1)
- TPBG (trophoblast glycoprotein)
- CPM (carboxypeptidase M)
- PHLDA2 (pleckstrin homology like domain family A member 2)
- BASP1 (brain abundant membrane attached signal protein 1)
- CXCL1 (C-X-C motif chemokine ligand 1)
- ABCC5 (ATP binding cassette subfamily C member 5)
- IL1B (interleukin 1 beta)
- DDIT4 (DNA damage inducible transcript 4)
- SEC11A (SEC11 homolog A, signal peptidase complex subunit)
- EFS (embryonal Fyn-associated substrate)
- CXCL3 (C-X-C motif chemokine ligand 3)
- KDM3A (lysine demethylase 3A)
- THBS1 (thrombospondin 1)
- POLE2 (DNA polymerase epsilon 2, accessory subunit)
- PPIF (peptidylprolyl isomerase F)
- CXCL8 (C-X-C motif chemokine ligand 8)
- S100A7 (S100 calcium binding protein A7)
- SDC4 (syndecan 4)
- FEZ1 (fasciculation and elongation protein zeta 1)
- HSPA2 (heat shock protein family A (Hsp70) member 2)
- CTSZ (cathepsin Z)
- SRI (sorcin)
- SNX11 (sorting nexin 11)
- MGLL (monoglyceride lipase)
- NDRG1 (N-myc downstream regulated 1)
- PLS1 (plastin 1)
